Organism: Homo sapiens
Source: DSigDB
Evidence: expression signature from Connectivity Map microarrays

Down in MCF7 cells (1):
- PTPRO (protein tyrosine phosphatase receptor type O)

Down in PC3 cells (38):
GAGE12H, GAGE8, GAGE2E, AKAP17A, GAGE2D, ABO, GAGE5, EEA1, DNAJB12, GAGE2A, PTGER3, PDX1, NAG18, GAGE1, GAGE7, GAGE12I, SSX1, IFT74, GAGE3, GAGE2C, PBRM1, TFAP2A, GAGE12J, BRAP, SPATA1,
GAGE4, GAGE12D, ZC3H7B, POLH, GAGE12G, GAGE12E, GAGE6, GAGE2B, GAGE12F, DMP1, SIX3, GAGE12C, MAGI2

Up in PC3 cells (1):
PBX2

Compound: palmatine
